Organism: Homo sapiens
Source: Harmonizome dataset LINCS L1000 CMAP CRISPR Knockout Consensus Signatures
Set type: gene perturbation
Association: gene-gene associations by differential expression of gene A following perturbation of gene B
Measurement: gene expression by L1000 assay

Increased expression (250):
MAP7, GAPDH, ARPP19, LTF, TPD52L1, PERP, GSTM3, GUCY1A1, IFI6, STK26, CKS2, LDOC1, PLAAT3, ANXA3, PUF60, PDLIM3, CDC20, NXN, PDE4DIP, TSPAN13, PRKCZ, HBB, CRK, APOD, VCAM1,
HMGN3, ENO3, GPX3, MYO5C, KLHL41, CLIC3, RRAGD, CCNG2, F5, GAMT, BAD, ATP6V1G1, AMIGO2, UGCG, KRT14, CRISP3, SLC27A2, TNNT1, ARL6IP5, PDGFC, PPP3CA, NPC2, WASF1, PRPF4, ACTB,
KCNJ15, GUSBP3, MSMO1, GRB14, GYG1, HOPX, RBM47, ACTA1, RAP1GAP2, LY6E, KCNE4, S100P, IDI1, FHL1, PCP4, MB, MACROD1, CKM, SERPINB5, FGF13, SLC16A6, S100A12, PPL, RIT1, EIF2S3,
CTSV, CLU, AURKA, TRMT112, LTBP2, MAMLD1, PDLIM5, LRIG1, ASPN, AGR2, SERPINI1, RHOD, SH3BGR, COMP, POLR2L, RPA3, CST3, MYL1, ACKR3, PIK3R1, CRCT1, SLC37A4, METRN, PPP1CA, PPP1R14B,
PROM1, DCLK1, HAUS3, PYGM, COMMD8, IMPA2, TNNI2, REEP1, HBD, TNNC1, ATP6V1D, HOOK2, MYL6B, IRX5, PTGIS, CCN3, CYP2E1, TNNI1, SMARCD3, S100A2, EFNB2, CRYAB, CRYL1, TOM1L1, ABAT,
MAEA, ZBTB18, LEPR, MGP, MN1, TNFAIP6, AK1, EPCAM, BAG2, HNRNPL, FOXG1, PTER, GPSM2, TTN, GALNT3, NPY1R, TMEM126B, FKBP14, KRT23, TSPAN12, MYH2, GPR88, CDK2AP1, CYB5A, TMSB15A,
NPR3, DHCR7, ME1, P4HTM, SIX1, UGT2B4, ENPP4, CYFIP2, MYBPC1, KRT7, CFD, CRIP2, TDO2, MCUB, CSRP3, MYL2, TCFL5, LAMTOR3, DEPTOR, ADCY9, SH3YL1, HSPA4L, TACC3, TBL1X, MYL11,
SC5D, PLXNC1, RWDD1, GNG10, OSBPL10, BSPRY, RAB25, DNAJA3, TXNL4A, SPIN1, ZNF586, NHS, OLFML2B, RASGRP2, MYOT, PLAAT1, GTF3A, MLLT11, HS3ST1, SLBP, MFAP5, MAD2L1, ATP2A1, DYNC1LI1, MED28,
FIS1, CASP2, CLGN, CA3, RABGAP1L, KDM5A, KLHL21, GNAS, PHYH, MFF, ACOT9, ARG1, NDUFC1, PLEKHF2, INSIG1, SPRR1B, REV3L, PRDX2, GOLGA4, PPA2, TPM3, CHST15, HTATIP2, KCNS3, OSR2,
SFRP4, PDPK1, NUTF2, MGAM, CHIC2, PSMD6, GTF2H5, RNF13, ETNK1, UBL3, ATP5F1E, EHBP1L1, WASHC3, ZSCAN18, PLEC, POLR2I, COL10A1, PCLAF, AKAP8L, RNF6, CRIP1, C9, SOX9, BANP, QPCT

Decreased expression (250):
A2M, CEACAM7, FCGBP, BEX1, CXCL8, DHRS9, C3, HLA-DQA1, IKBKE, RCBTB2, DUOX2, CASP10, ASS1, XIC, CCL20, PDZK1IP1, ATP10B, RGS4, NELL2, ZNF395, COL1A2, EPHB2, RGS5, GPA33, GRB7,
MT1E, XPO7, CLCA1, LPXN, LTB, LEFTY1, ATF3, ALOX5AP, SERPINA1, MUC4, MED1, FXYD3, CFI, CD3D, SGK1, GUCY2C, CD83, SRGN, GYPC, DHRS2, TFF1, PGAM1, PTK2, LAMP3, CHAC1,
RALB, MBD1, DLK1, ZW10, GALNT6, IFI16, SLC35G2, CEBPA, NEDD9, PI3, CRABP1, TMEM176A, NUDT4, COL4A5, IL2RG, SNCAIP, JAG1, PARM1, VEGFA, MGLL, SELENBP1, PRKCA, HYAL1, CD93, ANXA1,
RNASET2, CD1A, ENO2, NOX1, TMEM176B, CYP4B1, SLC29A3, MUC2, RFNG, MSLN, PRAME, DCHS1, POU2AF1, ELAVL4, MARCKS, GSDMB, COL6A3, CA4, CHMP4A, CORO1A, MECOM, MS4A12, MEIS2, HSPD1, LGALS9,
PEG3, GNE, EDN3, CEMIP, APOL1, GPX2, P3H2, PGAP3, ALDH1A2, FGFR1, STAT6, LAMA4, LPAR6, CLEC2B, MBOAT7, KLF4, ATP1A1, PTPN7, CD53, TNFRSF21, ASXL2, PSAT1, REG1A, COL15A1, ARHGDIB,
ST6GAL1, CAMK2N1, LAIR1, CAV1, TBX3, GIMAP4, PLXNA1, CDH2, MMP1, LAPTM5, ARNT2, PRKCQ, TGM2, GAP43, PTPRK, LGALS13, IER3, CES3, GPRC5A, SLC2A3, CLCA4, COL5A2, CHRNA3, S100A7, VSNL1,
FGF2, CANX, TAL1, HSD11B2, ZDHHC6, FAR2, CD27, SYBU, SH2B3, CFDP1, SLC1A5, CEBPB, DDX21, CHST1, SPARC, TFF3, SIRPA, CHI3L2, HAUS5, DAXX, EPS8L3, SLC18A1, ITGB2, NXPE4, HCLS1,
MFNG, PSAP, SYNPO, MMP3, LASP1, CRYBG1, CD3E, TUBB2A, EDEM1, SCD5, NAE1, MYO1C, JCHAIN, LCK, CX3CR1, LTBP1, DIAPH2, RGCC, CD1B, SNX11, MYH7B, LOXL2, ZFP36L2, PHC1, LETMD1,
SLC16A1, TCF7, TARBP1, NASP, TMEM35A, PTGS1, ESYT1, MMP12, TFRC, ITM2C, XBP1, HOXB6, CDK12, EFNA5, CCR5, NCKAP1L, VWF, STMN2, MX2, DHRS3, GDI2, IRS2, TESK1, PPP1R14D, LCP1,
GTPBP8, XPOT, PITPNC1, ZG16, ZEB1, IPO7, TRIB2, PODXL, PITX3, HYOU1, HOXB7, PLAUR, RAB6B, L1TD1, EGR2, FABP6, KHSRP, NPR1, PSIP1, TFPI2, GIMAP5, GNAQ, KLK1, CCL17, RGS13

Set: SAMD8
sterile alpha motif domain containing 8.  (NCBI Entrez Gene Database, 142891)
Link: https://ncbi.nlm.nih.gov/gene/142891
